# CPC001 PC3 24H-purmorphamine-10.0

Organism: Homo sapiens
Source: Enrichr library LINCS L1000 Chem Pert
Set type: genes differentially expressed after treatment with a drug or compound
Resource: https://clue.io/

Up-regulated or higher (24):
ABHD2 ADH5 AKR1C2 AMDHD2 APEH AQP1 ASMT ASMTL ATF1 ATXN7L1 CALM1 CASP10 CEP76 CLDN7 CLEC16A CUL4B DDX19A GATA1 GRM4 HNRNPH3 IPO7 PWP1 RAD50 RAP1GAP

Down-regulated or lower (4):
ATP2B2, EP400, NOTCH1, RAI14
